# Gemcitabine_HS-578T

Organism: Homo sapiens
Source: Harmonizome dataset Tahoe Therapeutics Tahoe 100M Perturbation Atlas
Set type: drug perturbation
Association: gene-drug perturbation associations by differential expression of gene following drug perturbation
Measurement: gene expression by RNA-seq

Gemcitabine perturbation in HS-578T cell line (Tahoe Therapeutics)

Increased expression (100):
CADM1 CXCL8 CD44 EXT1 CALR FNDC3B HSP90AB1 HSP90B1 VEGFA JARID2 ENO1 MYH9 EEF2 PPP1R15A ITGB1 TIPARP FN1 PABPC1 CANX IL6 COL6A3 GOLGB1 PDIA3 LPP HIVEP2
YWHAZ HIPK2 STAT1 SOD2 ARRDC3 IL6ST B2M NR3C1 PTGS2 STC2 IGFBP3 TXNRD1 SLC4A7 EIF1 FAM107B ST3GAL1 VCAN HSP90AA1 CALU FAT1 LDHA SMAD3 NPM1 SP100 NFE2L1
HYOU1 SQSTM1 AHRR DOCK5 HNRNPA2B1 EEF1A1 APP ALCAM PGM3 CLTC PDIA6 GOLGA4 ECE1 ZSWIM6 HSPA9 P4HB AKAP9 HYCC1 TTC3 VMP1 TMF1 MLF1 RB1CC1 HSPA8 APLP2
TRAM1 PLEC CDH13 EIF4G1 RND3 EDIL3 RPL3 RPL7 CSNK1A1 IGFBP7 INHBA PARP14 TNIP1 PCBP2 ARIH1 TPM3 EIF2AK2 MYO10 SMG1 HNRNPA1 COL3A1 SEC31A SEPTIN9 SRRM2 PITPNB

Decreased expression (100):
COL1A1, NDRG1, TMSB10, TRIO, TIMP3, GAPDH, COL5A1, GBE1, LOX, PRELID2, TFPI, MARCKS, ADAMTS6, PLOD2, MT1X, PTMA, UBR5, MT2A, GLIS3, RPL35A, HMGA2, CALD1, VIM, AHNAK, COL7A1,
TM4SF1, FBN1, FTL, PDE10A, CAVIN1, ITGA5, TGFBI, WSB1, PGK1, VCL, PDE4D, ABI3BP, PDE3A, ERO1A, ITPR2, ZBTB20, RBMS3, PFKFB4, ANXA2, P4HA2, FAM162A, RPL36, S100A9, F3, COL6A1,
HSPA5, PFN1, IMMP2L, TRPS1, CAV1, ICAM1, ZNF292, PDLIM5, USP3, ACTG1, ITPR1, RUNX1, RPS21, SLC24A3, UQCRB, RPS19, DPYD, GNAS, DCBLD2, LMNA, TMEM263, AGAP1, CENPF, PLAUR, NAV1,
BNC2, COL6A2, EHD2, DST, LMAN1, RRBP1, NREP, RPLP1, SLC8A1, SCD, SLC22A23, SGIP1, PTPRF, GNB1, RPL19, TGFB1, CNKSR3, ACTN4, APOLD1, RICTOR, CPQ, TPM1, PRR16, UBE2E2, PALLD
